Organism: Homo sapiens
Source: Enrichr library HDSigDB Human 2021
Set type: gene signatures collected for Huntington's disease research
Resource: https://www.hdinhd.org/

Genes (974):
A2M, ABCA1, ABCC4, ABI3BP, ABLIM1, ABLIM2, ABLIM3, ABO, ACER2, ACHE, ACKR4, ACTA2, ACTN2, ACYP2, ADAM11, ADAM12, ADAM17, ADAMTS1, ADAMTS10, ADAMTS16, ADAMTS17, ADAMTS2, ADAMTSL1, ADAMTSL2, ADAMTSL3,
ADAMTSL4, ADAMTSL5, ADAP1, ADCY1, ADCY2, ADCY7, ADCY8, ADCY9, ADCYAP1, ADGRD1, ADGRF5, ADH1A, ADH1B, ADH1C, ADRA1B, ADRA1D, ADRA2B, AEBP1, AFAP1L2, AGPS, AIRN, AJAP1, AJM1, AKAP7, AKR1B1,
AKR1C1, AKR1C2, AKR1C3, AKR1C4, ALDH1A1, ALDH1A2, ALDH1L1, ALDH4A1, ALK, AMY1A, AMY1B, AMY1C, AMY2A, AMY2B, ANGPT1, ANGPT4, ANGPTL1, ANGPTL2, ANK3, ANKFN1, ANKRD33B, ANKRD34B, ANKRD35, ANKRD55, ANO2,
AOPEP, AOX1, APBA1, APOB, ARAP1, ARFGEF3, ARG1, ARHGAP30, ARHGAP36, ARHGAP6, ARHGEF17, ARHGEF33, ARSI, ARTN, ASAP3, ASB18, ASB2, ASGR1, ASIC1, ASIC2, ASIC4, ASPA, ASPG, ASTN2, ATP13A4,
ATP13A5, ATP2A1, AXL, B3GNT6, B4GALT1, BAIAP2L1, BARHL1, BDH2, BDKRB1, BDNF, BEAN1, BMF, BMP1, BMP2, BMP3, BST2, C1QC, C1QL2, C1QTNF2, C1QTNF3, C3AR1, CA3, CABP7, CACNA1A, CACNA1H,
CACNA2D2, CACNA2D3, CACNB1, CALN1, CAPN5, CARD14, CARMN, CASP12, CASZ1, CATSPERD, CAV1, CBFA2T3, CBLN1, CBLN4, CCBE1, CCN4, CCNB1IP1, CD300A, CD300C, CD36, CD40, CD55, CD83, CDC42BPG, CDH18,
CDH3, CDH5, CDH9, CDHR4, CDK5R2, CDKN2A, CEL, CERCAM, CFH, CHMP2B, CHODL, CHRD, CHRM2, CHRM3, CHRNA3, CHRNA5, CILP, CILP2, CKMT1A, CKMT1B, CLCN1, CLCN2, CLDN1, CLEC1A, CLRN1,
CLSTN1, CLSTN2, CLVS2, CNTN3, CNTN4, CNTNAP1, CNTNAP5, COBL, COL11A1, COL12A1, COL14A1, COL15A1, COL18A1, COL1A1, COL20A1, COL22A1, COL24A1, COL27A1, COL2A1, COL4A3, COL5A1, COL6A2, COL6A5, COL7A1, COL8A1,
COL8A2, COL9A1, COL9A2, COLEC11, COLGALT2, CORIN, CP, CPA2, CPEB1, CPM, CPNE7, CPNE8, CPZ, CREB3L1, CREG2, CRHBP, CRHR1, CRIM1, CRIP3, CRISPLD2, CROCC, CRTAC1, CSDC2, CSF2RA, CSGALNACT1,
CSMD1, CTNNA3, CTSF, CTSH, CTTNBP2, CUL9, CXCL16, CXXC4, CYP26B1, CYP27A1, CYP2S1, CYP4V2, CYP7B1, DAAM2, DACT2, DAGLA, DBI, DBX2, DCHS2, DDIT4L, DEPTOR, DES, DGKB, DHRS3, DISP3,
DLG2, DLGAP1, DLK2, DMGDH, DMTN, DNM1, DOCK4, DOCK6, DOCK8, DOCK9, DOK2, DOK5, DPF3, DPP4, DPT, DPYD, DPYSL4, DRGX, DUSP15, DUSP29, DZANK1, EBF1, EBF2, EBF3, EDA,
EEF1A1, EEF1A1P5, EFNA3, EGFLAM, EHHADH, ELAPOR2, ELFN2, EMCN, EMILIN3, EML6, ENC1, EPHA10, EPHA7, EPHA8, EPHX2, ERBB3, ESM1, ESR1, ESRRB, EVA1A, EVI2A, EXTL1, EYA4, F11R, F13A1,
FABP3, FAM135B, FAM163B, FAM180A, FAM78A, FAM89A, FAT2, FBLN2, FBXL21P, FBXO32, FBXW12, FER1L6, FGD5, FGF1, FGF10, FGF12, FGF9, FGFR4, FGL2, FHDC1, FHL2, FIBIN, FIGNL2, FILIP1L, FLT1,
FLVCR2, FLYWCH2, FMNL1, FMOD, FNDC5, FOXB1, FOXC2, FOXD3, FOXF1, FOXL1, FRMPD3, FSTL4, FSTL5, FXYD7, FYB1, FZD10-AS1, GAB3, GALNT1, GALNT13, GALNT14, GALNT17, GALNT9, GALNTL6, GASK1B, GBX1,
GBX2, GDF6, GFRA3, GHR, GJA3, GJB2, GLI1, GLRA1, GNAT1, GPAT3, GPC3, GPC5, GPC6, GPLD1, GPR146, GPR157, GPR158, GPR22, GPR4, GPR61, GPRIN1, GREB1, GREB1L, GREM1, GREM2,
GRID2, GRIN2A, GRIN2D, GRK4, GRM3, GRM5, GRM8, GSTA1, GSTA2, GSTA3, GSTA5, H6PD, HCK, HCN1, HHIP, HIVEP2, HIVEP3, HMCN2, HMGCS2, HOPX, HOTAIR, HOTAIRM1, HOXA-AS3, HOXA1, HOXA10,
HOXA11-AS, HOXA2, HOXA3, HOXA4, HOXA5, HOXA6, HOXA7, HOXB2, HOXB3, HOXB4, HOXB5, HOXB6, HOXB7, HOXB8, HOXB9, HOXC10, HOXC11, HOXC12, HOXC13, HOXC4, HOXC5, HOXC6, HOXC8, HOXC9, HOXD1,
HOXD10, HOXD11, HOXD3, HOXD4, HOXD8, HOXD9, HPSE2, HRC, HRK, HS3ST2, HS3ST3A1, HS3ST3B1, HS3ST5, HS6ST3, HSD11B2, HSPG2, HTR1B, HTR4, HTR7, HTRA1, HYAL1, ICA1L, IFIT3, IFITM1, IFITM2,
IFITM3, IGF2, IGF2-AS, IGFBP5, IGFBP7, IKBKE, IL15RA, IL17RB, IL1RAPL2, IL34, IL6R, INA, INF2, IQSEC3, IRAG1, IRX2, IRX5, ISL2, ISLR, ISM1, ITGA1, ITGA10, ITGA3, ITGA9, ITGBL1,
ITIH3, JAG2, JAKMIP3, JARID2, JPH2, KAZALD1, KCNA4, KCNAB1, KCNE4, KCNH1, KCNH6, KCNJ2, KCNJ6, KCNJ8, KCNK2, KCNK3, KCNK9, KCNMA1, KCNMB2, KCNS3, KCNT1, KCTD16, KCTD8, KIAA1755, KIFC2,
KIRREL2, KLF5, KLHDC8A, KLHL1, KLHL14, KLHL3, KLHL6, KYNU, L3MBTL4, LAMA3, LAMB2, LAMP5, LARS2, LAT, LAYN, LBX1, LGALS4, LGR4, LGR5, LHX1, LHX3, LHX4, LHX5, LIN7A, LINC02210-CRHR1,
LINGO1, LINGO2, LLGL2, LMTK1, LMX1B, LRIG3, LRMDA, LRRC2, LRRC38, LRRK1, LSP1, LTBP1, LTBP2, LTBP4, LTK, LVRN, LYNX1, LYNX1-SLURP2, LYVE1, LYZ, MAB21L1, MAB21L2, MAF, MAGEB18, MAPK4,
MARCHF1, MARCHF11, MARCHF4, MATK, MB21D2, MC2R, MC5R, MCC, MCTP2, ME3, MECOM, MEG3, MEGF6, MEIOSIN, MEIS1, MEOX1, MEOX2, MERTK, MET, MFAP5, MFHAS1, MGAT4C, MGP, MINAR1, MIR1197,
MIR483, MIR487B, MIR493, MIR541, MIR654, MIRLET7A2, MMP11, MMP23B, MPZL2, MRC1, MRO, MST1R, MTNR1A, MTUS2, MXRA8, MYBPC1, MYH11, MYL6B, MYLIP, MYLK, MYO15A, MYO16, MYO18B, MYOCD, MYOM1,
MYOM2, MYRIP, NEBL, NEFH, NEFL, NEFM, NELL1, NEURL1, NEURL1B, NGEF, NGFR, NHLH2, NHS, NIPAL1, NIPAL2, NKAIN4, NKX6-1, NLRP5, NOD2, NOTUM, NPHS1, NPR3, NPTX1, NR4A2, NRG2,
NRG3, NRGN, NRK, NRSN2, NRXN1, NT5E, NTM, NTNG1, NTRK1, NTRK3, NWD2, OBSCN, OLFM3, OLFML2A, OLFML3, OSBPL10, OSBPL6, OTOF, OTP, P2RY14, PABPC1L, PAPLN, PAPOLA, PAPOLB, PAPPA,
PAQR6, PAX1, PAX2, PAX3, PAX5, PAX7, PAX8, PAX9, PCDHA2, PCDHA4, PCOLCE, PDE1A, PDE8A, PDE8B, PDGFRL, PDZD2, PDZD7, PDZRN4, PENK, PF4, PF4V1, PGR, PHYHIPL, PI15, PIEZO2,
PIK3R5, PIP5KL1, PITPNM3, PKD2L1, PKHD1L1, PLA2R1, PLCB1, PLCD1, PLCXD3, PLD5, PLEC, PLEKHA4, PLEKHA6, PLEKHG3, PLEKHH2, PLOD1, PLSCR4, PLTP, PLXDC1, PLXDC2, PM20D1, PMFBP1, PODN, POLR2D, PON3,
POU4F1, POU4F2, PPARGC1B, PPFIA4, PPP1R13B, PPP1R1A, PPP1R3C, PPP2R2C, PRDM13, PRICKLE1, PRIMA1, PRKCE, PRKN, PROCR, PROSER2, PRPH, PRSS12, PRSS35, PRTG, PTCH1, PTGER3, PTGER4, PTGFR, PTGFRN, PTGS1,
PTH1R, PTPRN, PTPRN2, PTPRR, PYGB, RAB3C, RAD51AP2, RADIL, RAMP3, RAPGEF3, RAPGEF4, RAPGEF5, RAPGEFL1, RARRES2, RASA4, RASA4B, RASGEF1C, RASSF3, RBFOX1, RCAN2, REC8, RET, RFLNB, RGMB, RGS11,
RGS4, RGS5, RHOJ, RIMBP2, RIMS1, RIPOR2, RIT2, RNF152, RNF181, RNF207, RNF220, RNR2, ROBO3, RPS6KL1, RTL4, RUNX2, RXFP2, RYR1, RYR2, SCN10A, SCN2A, SCN9A, SCRT1, SCUBE1, SCUBE2,
SCX, SDK1, SDK2, SDSL, SEC14L1, SEC16B, SEC31B, SELENBP1, SEMA3B, SEMA3C, SEMA3D, SEMA3E, SEMA5A, SEMA6C, SERPINB1, SERPIND1, SH2D5, SHANK1, SHISA3, SIDT1, SIPA1L2, SIPA1L3, SKAP1, SKAP2, SKOR1,
SKOR2, SLC12A5, SLC13A3, SLC14A1, SLC16A11, SLC18A3, SLC1A2, SLC22A3, SLC25A42, SLC26A7, SLC30A3, SLC35F4, SLC5A5, SLC5A7, SLC67A1, SLC6A11, SLC6A12, SLC6A13, SLC6A2, SLC6A9, SLC8A1, SLC8A2, SLC8B1, SLCO2B1, SLIT1,
SLIT2, SLITRK6, SMCO3, SMIM17, SMOC2, SMPD5, SNCG, SNED1, SNHG11, SNPH, SNTA1, SNTB1, SOD3, SORCS2, SPATA25, SPOCK1, SPOCK2, SPOCK3, SPON1, SPSB1, SPTB, SPTBN4, SRRM3, SSC5D, SSH3,
STAB1, STAC, STAC2, STAG3, STAP2, STK32B, STRA6, STRA6LP, STUM, STXBP5L, SULT1A1, SULT1A2, SULT1A3, SULT1A4, SUSD4, SV2C, SYCP2, SYNDIG1L, SYNE3, SYNE4, SYNM, SYNPO2, SYT2, SYTL2, SYTL4,
TAFA1, TAFA4, TBX2, TBX20, TBX3, TBXA2R, TBXAS1, TCEA3, TCERG1L, TCF15, TEK, TENT5A, TEX15, TFAP2A, TGFB2, THBD, THSD4, THSD7A, THY1, TLX3, TMC3, TMEFF2, TMEM117, TMEM119, TMEM132E,
TMEM145, TMEM150A, TMEM163, TMEM255A, TMEM266, TMEM63C, TMOD1, TMTC1, TMTC2, TNFRSF11B, TNFRSF1B, TNFRSF25, TNMD, TNNI1, TNXA, TNXB, TRAF1, TRAF3IP2, TRHDE, TRIM47, TRIM63, TRIM9, TRMT9B, TRPC5, TRPM5,
TRPM6, TSHZ1, TSHZ2, TSHZ3, TSPAN17, TTC6, TUNAR, TWIST2, UBAP1L, UBE2QL1, UNC13C, UNC13D, UNCX, VAMP5, VAV3, VGLL3, VILL, VSIR, VSNL1, VSTM2B, VSTM2L, VSTM4, VSTM5, VSX2, VWA5B2,
VWC2L, WIPF3, WNK4, WNT11, WNT3, WNT4, WNT5B, WNT6, ZBTB46, ZBTB7C, ZCWPW2, ZFR, ZFYVE28, ZKSCAN2, ZMAT4, ZMYND15, ZNF385A, ZNF385B, ZNF503, ZNF648, ZNF703, ZNF804A, ZNF804B, ZPLD1

Gene set: Genes Down-Regulated In Brain Vs Spinal Cord Derived OPCs From E13.5 Mouse Embryos PMID30078729
Study: PMID:30078729
